# TBX21

Organism: Homo sapiens
Source: Harmonizome dataset CM4AI KOLF21J CRISPRi Gene Perturbation Atlas
Set type: gene perturbation
Association: gene-gene perturbation associations by differential expression of gene A following perturbation of gene B
Measurement: gene expression by RNA-seq

T-box 21. This gene is a member of a phylogenetically conserved family of genes that share a common DNA-binding domain, the T-box. T-box genes encode transcription factors involved in the regulation of developmental processes. This gene is the human ortholog of mouse Tbx21/Tbet gene. Studies in mouse show that Tbx21 protein is a Th1 cell-specific transcription factor that controls the expression of the hallmark Th1 cytokine, interferon-gamma (IFNG). Expression of the human ortholog also correlates with IFNG expression in Th1 and natural killer cells, suggesting a role for this gene in initiating Th1 lineage development from naive Th precursor cells. [provided by RefSeq, Jul 2008] (NCBI Entrez Gene Database, 30009)

Increased expression (228):
SIDT1, TRPV6, ZSCAN5B, FMO1, DLX3, LANCL3, TMPRSS11D, SHBG, LEKR1, PTPRQ, HKDC1, ZAR1L, TNFSF4, KLHL1, CST1, KRT15, C10orf105, ABCG5, GJA4, CEACAM16, CARD18, NFIX, GPR55, TXNDC2, FOLR1,
TMEM176A, IGFL2, SERPINA11, SLC6A18, CDH5, PARP3, MS4A4A, SLC6A3, AKR1C2, MAGEA2, HES7, SPP2, DLX4, CCDC38, TCP11, MUC22, NAA11, OR2B11, LDHC, CSNK2A3, HBM, TRPV5, OSGIN1, GJB4, GJB5,
UCP1, MTTP, TUBB8, RSPO1, TNFSF10, SLC39A5, CABS1, LOC124906892, GBP6, ROPN1B, PLN, ANO3, MIOX, DOK2, HTR3E, SYT15, RNF183, ERVW-1, SLC7A13, EXOC1L, ZNF593OS, H4C12, DUSP29, CFAP141, PCARE,
JAML, HTD2, STYXL2, CCDC42, HNF1A, ACOT4, ACTL10, LIPJ, ATP13A4, LOC390937, UCP2, CES1, SYCP1, MEP1A, PCDHA2, CLDN9, FOXD4L5, GPR132, FGFBP1, CCR4, CBLN3, IL31RA, AMBP, ERVFRD-1, MAGEB3,
P2RY6, EMX2, LYL1, VWA7, MS4A7, SPRN, IER5L, LRRC43, DNAJC22, ECM1, MAPK11, AMER3, ROM1, PPEF2, CHI3L2, MAGEA9B, FBXO47, GLT6D1, APBB1IP, ERMN, HSPA1L, CPSF4L, QNG1, LAIR1, MRLN,
APOC2, CH25H, EREG, TMEM132E, CBX8, CCDC154, PCDHGB5, MAB21L3, GP1BB, VHLL, NGB, CETP, CTXN2, IL9R, MROH2A, HMGB4, LOXHD1, SERPINB8, ZC3H11B, TMEM52B, R3HDML, PCDHAC1, IL25, ACADL, CNGB1,
SPDEF, NPY2R, GJC2, RIIAD1, BTBD16, NCR3, MS4A12, AMH, THEM5, A1CF, GSDMC, ZPLD1, POU5F2, VAV1, SSX3, GPR17, NLRP6, HIGD2B, CD14, DAPL1, IL17B, MYO18B, ZBTB42, NLRP1, QTMAN,
TOMM7, PCCB, GPSM3, RAB25, SUSD2, CHST10, TPI1, TTLL6, FECH, IRS4, ZC3H7A, BCL9, FRYL, MCAT, POLA1, P2RY12, RWDD1, PLAC8, FSD2, PRCD, RNASEL, NOTO, ZMYM6, RBP5, KLB,
BCLAF3, CDKN1B, SLC10A4, UBXN2A, IGFBP3, GRAP2, HTR6, MDGA1, GRAMD1A, STOML2, NUDT16, HYCC1, METTL21A, ARC, ZNF280D, ARMC6, DSTN, DDX39B, CSTPP1, ENY2, AP2M1, FGD3, WARS1, FNBP4, ACAA1,
SNF8, BCAS4, MECP2

Decreased expression (85):
- SH2D4B (SH2 domain containing 4B)
- TTLL10 (tubulin tyrosine ligase like 10)
- GRHL3 (grainyhead like transcription factor 3)
- ZBTB32 (zinc finger and BTB domain containing 32)
- TGFB3 (transforming growth factor beta 3)
- CHD5 (chromodomain helicase DNA binding protein 5)
- ADORA2A (adenosine A2a receptor)
- PRSS22 (serine protease 22)
- HIGD1B (HIG1 hypoxia inducible domain family member 1B)
- DUSP9 (dual specificity phosphatase 9)
- OAF (out at first homolog)
- LGI1 (leucine rich glioma inactivated 1)
- MYOT (myotilin)
- F2 (coagulation factor II, thrombin)
- CCNB3 (cyclin B3)
- NPPC (natriuretic peptide C)
- SYCP3 (synaptonemal complex protein 3)
- GIP (gastric inhibitory polypeptide)
- ZNF740 (zinc finger protein 740)
- LOC124906010 (uncharacterized LOC124906010)
- GLRA3 (glycine receptor alpha 3)
- RGPD3 (RANBP2 like and GRIP domain containing 3)
- PPP1R3C (protein phosphatase 1 regulatory subunit 3C)
- PIK3C2G (phosphatidylinositol-4-phosphate 3-kinase catalytic subunit type 2 gamma)
- GRIN1 (glutamate ionotropic receptor NMDA type subunit 1)
- CFAP65 (cilia and flagella associated protein 65)
- NOX3 (NADPH oxidase 3)
- DEFB131B (defensin beta 131B)
- GREP1 (glycine rich extracellular protein 1)
- MRGPRF (MAS related GPR family member F)
- GTF2A1L (general transcription factor IIA subunit 1 like)
- CLEC4A (C-type lectin domain family 4 member A)
- PLCD4 (phospholipase C delta 4)
- ADGRG3 (adhesion G protein-coupled receptor G3)
- NBPF8 (NBPF member 8)
- FNDC1 (fibronectin type III domain containing 1)
- GLIPR1 (GLI pathogenesis related 1)
- BRD3 (bromodomain containing 3)
- HVCN1 (hydrogen voltage gated channel 1)
- FRS3 (fibroblast growth factor receptor substrate 3)
- TIGD6 (tigger transposable element derived 6)
- UBP1 (upstream binding protein 1)
- NF1 (neurofibromin 1)
- IGSF8 (immunoglobulin superfamily member 8)
- COLEC11 (collectin subfamily member 11)
- HIVEP1 (HIVEP zinc finger 1)
- BRME1 (break repair meiotic recombinase recruitment factor 1)
- VASH1 (vasohibin 1)
- FREM2 (FRAS1 related extracellular matrix 2)
- ZSCAN32 (zinc finger and SCAN domain containing 32)
- C1D (C1D nuclear receptor corepressor)
- SNX6 (sorting nexin 6)
- GPA33 (glycoprotein A33)
- CXCL17 (C-X-C motif chemokine ligand 17)
- NLRP7 (NLR family pyrin domain containing 7)
- SLC22A6 (solute carrier family 22 member 6)
- ARSD (arylsulfatase D)
- TRIB3 (tribbles pseudokinase 3)
- BRCA1 (BRCA1 DNA repair associated)
- DKKL1 (dickkopf like acrosomal protein 1)
- TMEM17 (transmembrane protein 17)
- TDRD1 (tudor domain containing 1)
- ANKRD37 (ankyrin repeat domain 37)
- DOK1 (docking protein 1)
- ZNF32 (zinc finger protein 32)
- MIEF2 (mitochondrial elongation factor 2)
- NAA15 (N-alpha-acetyltransferase 15, NatA auxiliary subunit)
- GAL (galanin and GMAP prepropeptide)
- STK17A (serine/threonine kinase 17a)
- GOLPH3L (golgi phosphoprotein 3 like)
- SMTNL1 (smoothelin like 1)
- GSG1L (GSG1 like)
- JAK2 (Janus kinase 2)
- ATRN (attractin)
- RAB42 (RAB42, member RAS oncogene family)
- DGKB (diacylglycerol kinase beta)
- TMSB15A (thymosin beta 15A)
- TM7SF2 (transmembrane 7 superfamily member 2)
- NFIA (nuclear factor I A)
- CHD7 (chromodomain helicase DNA binding protein 7)
- TJP2 (tight junction protein 2)
- PDRG1 (p53 and DNA damage regulated 1)
- SF3B3 (splicing factor 3b subunit 3)
- HECTD2 (HECT domain E3 ubiquitin protein ligase 2)
- NOM1 (nucleolar protein with MIF4G domain 1)
